Set: LJP006 LNCAP 3H-radicicol-10
Species: Homo sapiens
Database: Enrichr library LINCS L1000 Chem Pert
Set type: genes differentially expressed after treatment with a drug or compound
Resource: https://clue.io/

Up-regulated or higher (53):
ATF3, CBS, CDK2AP2, CHAC1, CHI3L1, COL11A1, COL1A1, COL5A2, CSTA, CXCL12, DDIT3, DDIT4, DNAJB1, DNAJB4, DNAJB9, EDEM1, GULP1, HERPUD1, HMOX1, HSP90B1, HSPA1A, HSPA5, HSPA6, HSPH1, HYOU1,
IGHMBP2, IL1R2, ITM2A, JAG1, JMJD6, KLF2, MAN1A1, MYLK, NELL2, NRBF2, P3H2, PAPSS2, PKP1, PPP1R15A, RAD9A, RPL38, S100A12, SDF2L1, SEL1L3, SERP1, SERPINH1, SLC2A3, SLC30A1, ST3GAL6, STC2,
SUCO, TP63, WARS1

Down-regulated or lower (38):
- APOD (apolipoprotein D)
- AQP1 (aquaporin 1 (Colton blood group))
- ASS1 (argininosuccinate synthase 1)
- CASP10 (caspase 10)
- CCNF (cyclin F)
- CD44 (CD44 molecule (IN blood group))
- CLDN3 (claudin 3)
- COLEC12 (collectin subfamily member 12)
- CPS1 (carbamoyl-phosphate synthase 1)
- CRABP2 (cellular retinoic acid binding protein 2)
- CXADR (CXADR cell adhesion molecule)
- FABP4 (fatty acid binding protein 4)
- GATA2 (GATA binding protein 2)
- GLUL (glutamate-ammonia ligase)
- HOXA10 (homeobox A10)
- IFIT1 (interferon induced protein with tetratricopeptide repeats 1)
- IFITM1 (interferon induced transmembrane protein 1)
- IFITM3 (interferon induced transmembrane protein 3)
- IMPDH2 (inosine monophosphate dehydrogenase 2)
- LAPTM4B (lysosomal protein transmembrane 4 beta)
- LMO2 (LIM domain only 2)
- NFIB (nuclear factor I B)
- NFKBIA (NFKB inhibitor alpha)
- OXA1L (OXA1L mitochondrial inner membrane insertase)
- PCK1 (phosphoenolpyruvate carboxykinase 1)
- PEG10 (paternally expressed 10)
- PIP (prolactin induced protein)
- PKIG (cAMP-dependent protein kinase inhibitor gamma)
- PRKACB (protein kinase cAMP-activated catalytic subunit beta)
- PROM1 (prominin 1)
- RHOBTB3 (Rho related BTB domain containing 3)
- SDC2 (syndecan 2)
- SPARCL1 (SPARC like 1)
- SPP1 (secreted phosphoprotein 1)
- STMN2 (stathmin 2)
- TM4SF1 (transmembrane 4 L six family member 1)
- TMSB15A (thymosin beta 15A)
- TOX3 (TOX high mobility group box family member 3)
